CPC017 A549 6H-oxindole i-10.0
Homo sapiens, Enrichr library LINCS L1000 Chem Pert

Set type: genes differentially expressed after treatment with a drug or compound
Resource: https://clue.io/

Up-regulated or higher (73):
- TJAP1 (tight junction associated protein 1)
- HUS1 (HUS1 checkpoint clamp component)
- JUN (Jun proto-oncogene, AP-1 transcription factor subunit)
- HNRNPL (heterogeneous nuclear ribonucleoprotein L)
- STX1A (syntaxin 1A)
- TGFB3 (transforming growth factor beta 3)
- PPP1CA (protein phosphatase 1 catalytic subunit alpha)
- ATP6V0A1 (ATPase H+ transporting V0 subunit a1)
- NRXN2 (neurexin 2)
- ICAM2 (intercellular adhesion molecule 2)
- GCLC (glutamate-cysteine ligase catalytic subunit)
- PRPF18 (pre-mRNA processing factor 18)
- CYP2E1 (cytochrome P450 family 2 subfamily E member 1)
- TALDO1 (transaldolase 1)
- HSPG2 (heparan sulfate proteoglycan 2)
- RASA1 (RAS p21 protein activator 1)
- CROCCP3 (CROCC pseudogene 3)
- NAXD (NAD(P)HX dehydratase)
- IFT74 (intraflagellar transport 74)
- HUNK (hormonally up-regulated Neu-associated kinase)
- TANC2 (tetratricopeptide repeat, ankyrin repeat and coiled-coil containing 2)
- IPO7 (importin 7)
- YRDC (yrdC N6-threonylcarbamoyltransferase domain containing)
- TM9SF1 (transmembrane 9 superfamily member 1)
- DTX2 (deltex E3 ubiquitin ligase 2)
- LILRB3 (leukocyte immunoglobulin like receptor B3)
- KCNJ16 (potassium inwardly rectifying channel subfamily J member 16)
- PGAM1 (phosphoglycerate mutase 1)
- ATP2A3 (ATPase sarcoplasmic/endoplasmic reticulum Ca2+ transporting 3)
- DKFZP434A062 (uncharacterized LOC26102)
- HNRNPH2 (heterogeneous nuclear ribonucleoprotein H2)
- TAF6 (TATA-box binding protein associated factor 6)
- ITCH (itchy E3 ubiquitin protein ligase)
- KCNA2 (potassium voltage-gated channel subfamily A member 2)
- PPFIBP2 (PPFIB scaffold protein 2)
- KIAA0509
- SOS2 (SOS Ras/Rho guanine nucleotide exchange factor 2)
- NR4A3 (nuclear receptor subfamily 4 group A member 3)
- NPAS2 (neuronal PAS domain protein 2)
- ITPR1 (inositol 1,4,5-trisphosphate receptor type 1)
- SYNRG (synergin gamma)
- ATN1 (atrophin 1)
- PWP1 (PWP1 homolog, endonuclein)
- DNTTIP2 (deoxynucleotidyltransferase terminal interacting protein 2)
- IGHMBP2 (immunoglobulin mu DNA binding protein 2)
- PPIA (peptidylprolyl isomerase A)
- ZWINT (ZW10 interacting kinetochore protein)
- NPRL3 (NPR3 like, GATOR1 complex subunit)
- AAK1 (AP2 associated kinase 1)
- PRDM2 (PR/SET domain 2)
- NFIB (nuclear factor I B)
- IFT122 (intraflagellar transport 122)
- PCBD1 (pterin-4 alpha-carbinolamine dehydratase 1)
- CEP104 (centrosomal protein 104)
- TBC1D1 (TBC1 domain family member 1)
- DBI (diazepam binding inhibitor, acyl-CoA binding protein)
- ITGB1BP1 (integrin subunit beta 1 binding protein 1)
- KCNK5 (potassium two pore domain channel subfamily K member 5)
- ALDH7A1 (aldehyde dehydrogenase 7 family member A1)
- IL5RA (interleukin 5 receptor subunit alpha)
- APEX1 (apurinic/apyrimidinic endodeoxyribonuclease 1)
- CCDC30 (coiled-coil domain containing 30)
- RTN3 (reticulon 3)
- IDE (insulin degrading enzyme)
- ITGA2B (integrin subunit alpha 2b)
- CRY2 (cryptochrome circadian regulator 2)
- PSG3 (pregnancy specific beta-1-glycoprotein 3)
- CFAP68 (cilia and flagella associated protein 68)
- PSMD10 (proteasome 26S subunit, non-ATPase 10)
- ETF1 (eukaryotic translation termination factor 1)
- ZNF451 (zinc finger protein 451)
- UBR7 (ubiquitin protein ligase E3 component n-recognin 7)
- IRF5 (interferon regulatory factor 5)

Down-regulated or lower (38):
ATXN7L1, CDH2, AKT3, RAC2, EHD1, COL18A1, LRP10, TMT1A, AK2, CD8B, BLK, CD2BP2, CACNB1, ABHD5, AP3S2, CD6, ABCC3, FDFT1, CENPM, DR1, ADGRB3, ARID1A, APOA1, NMT1, BBX,
HADHB, ASPN, REX1BD, ELK4, BID, CASKIN2, TNFRSF4, HCG4B, DPY19L2P2, HEATR1, GATA3, CIB2, ARHGAP25
